Organism: Homo sapiens
Source: Enrichr library LINCS L1000 Chem Pert
Set type: genes differentially expressed after treatment with a drug or compound
Resource: https://clue.io/

Up-regulated or higher (93):
SIK3, FOSL1, PDK4, FGFR3, TRIB2, AKR1C3, HEY1, EGR3, CTSO, KCNE4, TIPARP, SULT1C2, SPARCL1, FEZ2, EGR2, ROBO1, MINDY1, DST, HLA-DQA1, TRBC1, SOX9, PLAAT4, ATXN1, PDZK1, ALDH1A1,
WEE1, ENPP2, CDH11, TIMP3, PRKCI, ITPR1, IFRD2, ERBB4, HSPB8, FABP7, DIPK1A, THY1, AQP1, SHC1, PRPF4, MAPKAPK3, PHLDA1, MIR22HG, LOC339290, CST1, MCTP1, LEF1, GDF15, GBP1, SLC6A8,
PLA2G7, NID1, IRF9, LGALS2, CSNK1A1, SLC7A8, CPD, KCNJ16, GUCY1A1, SEL1L3, STC1, GUCY1B1, STAT1, CXCL14, HBEGF, PLEKHA5, ADD3, DUSP10, TCTN1, RGS5, FRZB, UBE2A, FXYD2, PTGS1, MXI1,
NTS, SYNE2, HMOX1, COXFA4L2, SRC, NR3C1, GAD1, ZNF331, GRIA2, EGR1, STEAP1, LEPROT, THBD, VEGFA, CD36, VDAC1, LOX, ENPEP

Down-regulated or lower (108):
HLA-DRA, GABRP, XBP1, PROM1, SLPI, TOB1, PLXND1, PNP, MARCKS, LYPLA1, XIST, SYNCRIP, TXLNA, RARRES1, EBP, CD14, PON3, CALR, DDIT4, SOX4, IGKV1-5, SDC4, CSRP1, DCN, KRT14,
UGT2B17, LUM, CD24, STIP1, KCTD12, ELF5, ANP32E, CDC25B, HSPD1, BACE2, CLEC5A, ATP1B1, TMEM100, MTHFD2, PTGER4, DSTN, CCNC, MRPL12, GRN, CCNB2, PMP22, HSP90AB1, ATMIN, SLC5A3, PACSIN3,
MREG, ANXA3, HSPA8, SMS, KLK5, KRT15, S100A9, CYB5R2, EFEMP1, FGFR2, EFR3A, FXYD5, RPS4Y1, RGS2, RRBP1, CEACAM1, SFTPB, PTMA, MTUS1, LBR, JCHAIN, SORL1, PPP2R5E, MGP, SPARC,
VPS28, SAT1, S100A7, NARF, LYPD1, DDX3Y, AHSA1, VSIG4, ST6GAL1, SNRPB, PSMG1, PMM2, PCNA, IGHM, MKNK1, PIK3R1, CD164, EIF1AY, TOP2A, HSPE1, DPYSL2, SERPINA5, SRSF7, HOPX, TPD52L1,
SEL1L, IGLV2-23, TSPAN13, ME2, CACYBP, HEATR1, G3BP1, MALL

Gene set: LJP009 HCC515 24H-CGP-60474-0.04
